Organism: Mus musculus
Source: KnockTF
Method: differential expression after knockdown or knockout of a transcription factor or cofactor; direction is not given

Most changed genes, in the source's order (500):
Tcl1, Mobp, Trim47, Msc, Inhbb, Jam2, Pyy, Manba, Myo1f, Dnajc6, Dio3, Spry4, Fgf4, Aldh3a1, Ttr, Nags, Notch4, Bsnd, Dpp4, Galnt9, Sema5b, Timd2, Spib, Krt42, Plac1,
Ly6g6d, Etv4, Zfp459, Crygd, Aoah, Eras, Cpt1b, Esrrb, Nxf7, Acsbg2, Cd2, Tdh, Uts2r, Lcp1, Syt4, Dppa1, 1700067K01Rik, Fzd2, Pdyn, Cxcl10, Zic2, Dlgap3, Ly6g6e, Hand1, Fxyd2,
2810408A11Rik, Tacstd2, Mycbpap, Pdzd8, Sct, Itgb7, Zfp42, Cd37, Igfbp6, Or2d36, Irs3, Alpk3, Mgl2, Mt2, Rrad, Cplx1, Gal, Clcnkb, Ly96, Gm525, Slc28a1, Pde6g, Bcat1, Tcf15, Chrna9,
Apoc4, Opn3, Ptch1, Myl7, Zfp36l3, Gnat2, D630003M21Rik, Poln, Trh, Slc19a3, Socs2, Klf4, Insm1, Prrt3, Gfod1, Wnt7b, Sag, Otop2, Scarb1, Dkkl1, Pfkfb3, H19, Piwil4, Lgals2, Avil,
Tdpoz5, Ucp1, Spats1, Ppp1r3c, Tm4sf5, Crim1, Crtac1, Aurkc, Or4c127, Ahnak, Nppa, Tgm3, Rgs9, Ypel4, Usp24, F2, Gbx2, St3gal4, Eps8l2, Tagln3, Prss8, Fcgrt, Vegfc, Was, Gata3,
Grm6, Taf7l, Ptx3, Fgl1, Or8d4, Glra2, Crmp1, Gm867, Ube2j1, Crabp1, Olfml3, Dusp18, Lsm11, Utf1, Lrrc34, Or5p63, Ampd1, Oas1c, Myl4, Map3k4, Tekt1, Fgf15, Ccdc3, Rnase1, Zfhx2,
Pmp22, Hspa1a, Tmprss2, Oxct2b, Ushbp1, Krt20, Apoa1, Zfp369, Peg10, Jph3, Bcl9l, Cacng4, Krt7, Cpb2, Chrne, Itpka, Sf3a2, Zic3, Hrc, Slamf9, Cebpa, Ptges, Or9i1b, Ebf4, Sirt1,
Elmo3, Klf2, Aebp2, Rgma, Ear6, Cldn23, Sfmbt2, Defb25, Nr5a2, Tex101, AF067063, Pnoc, Tmeff1, Lat, Srrm1, Cpz, Clic6, Ldoc1, Crhbp, Or8g34, Slc16a4, Sprr1b, Serpina3n, Gdf3, Epha8,
Hsd11b2, Ttc29, Or52n2b, Gnmt, Tceal5, Cbr3, Or9g4b, Nrg4, Jag1, Gabra3, Pou2f2, Acta1, Omt2b, Ninj1, Dab1, Cln6, Chst5, Gm266, Or52z14, Wnt3a, Mfap4, Ct45a, Tlr6, Adam23, Fjx1,
Tnfrsf1a, Pitpnc1, Prodh, Scube3, Amotl2, Mr1, Gpr135, Znrf1, Or52a33, Crygs, Tcea3, Them5, Dkk3, Lxn, Rfx2, Wnt9a, Pcsk9, Or51r1, Obp1a, Btn1a1, Klra23, Npm2, Tektip1, Ahsg, Vwf,
Prkar1b, Akap19, Ophn1, P2ry6, Or2n1, Olfml2b, Tas1r2, Cidea, Ccl19, Ca4, Dlx1, Nfatc2ip, Efhd1, Tbc1d8, Or2y14, Amigo3, Atp8b1, Rhob, Tnnc1, Tdpoz2, Sclt1, Zfp352, Chst3, Myl3, Pcolce2,
Sostdc1, Pla2g1b, Islr2, Sync, Rraga, Comp, Pigl, Mrgprx1, Pld1, Hsd17b1, Pecam1, Etv5, Rhox4d, Or9q1, Tmod1, Fabp3, Spp1, Ccdc68, Ppm1h, Cnga3, Zfp57, Or1j18, Phc1, Nanog, Scn4b,
Fgf18, Id2, Grpr, Spmip5, Pipox, Pla2g2e, Pcsk1n, Epha2, Usp15, Stra8, H2-M10.3, Gprc5c, Fgr, Ppp4r3c1, Cadm2, Cd27, Col4a1, Pi16, Usp9y, Egln1, Rerg, Trp73, Porcn, Fgg, Stmn2,
AU021092, B3gnt3, Sec22c, Tnnc2, 3300002I08Rik, Meox1, Cald1, Cdyl2, Megf11, Has3, Ier3ip1, B4galnt2, Rbms3, Apod, Acox2, Obox6, Lcn2, Exosc3, Abcb9, Hoxb6, Ranbp17, Or1x2, Col15a1, Mrgprb2, Sin3b,
Aqp5, Mepe, L1td1, Rom1, Rarres2, Mkrn1, Sh3gl2, Plxdc1, Fut4, Or4a27, Chst1, Zic1, Foxn1, Creb3, BC053393, En2, Nog, Fxyd3, Tatdn1, Adam32, Entpd7, Sp7, Gcc1, Defb4, Myd88,
Elf4, Ercc4, Msx2, 1700102P08Rik, Tal2, Tcf23, Kctd15, V1ra8, Fcgr3, Ncald, Trim56, Lman2, Or4f56, Or4f47, Vamp8, Ahcy, Mylpf, Fsip1, Soat2, Ccl3, Scn5a, Dema1, Gipc2, Pole4, Liph,
Fbxl9, Erf, Glrx, Chga, Aard, Or2w2, Agtr2, Trpv5, Ebi3, Slc5a4b, Six5, Cdkn1c, Tcstv5a, Pcdhgc4, Zxda, Hes3, Slc39a3, Aplp1, Mep1b, Vpreb3, Bmp5, Sytl4, Ubash3a, B3galnt2, Ptpn5,
Rnf32, Il27ra, Usp28, Tmem9b, Gadd45a, C1qtnf4, Slc15a3, Hspb3, Frey1, Hba-a1, Abca14, Ttyh3, Tdrd6, Scnn1a, Slc6a17, Prok2, Col5a3, 4932414N04Rik, Pla2g12b, Pfn4, Gpr153, Fhit, Mthfd2, Fbxo16, Ca15,
Ctrb1, Cdk6, Cebpb, Atp4a, Igf2, Gata2, Bmp8b, Lgals6, Plekha6, Pcyt1b, Nat1, Creg2, Anxa1, Rims4, Ifngr2, Dnajc14, Eif4e, Acoxl, Mreg, Nucb2, Fgf17, Cabp1, Tubb3, Dph3, Nrsn2,
Stmn4, Slc35a2, Sfxn4, Papss2, Myh11, Kcns1, Slc26a4, Prrg2, Ngp, Ppp1r16b, Bsg, Pramel52-ps, Arc, Creb3l3, Gpr146, Cldn3, Prss35, Or8b1, Pla1a, Slit2, Best2, Otx2, Capn12, Ninj2, Or5be3

Perturbed factor: Sox2 (DataSet_11_140)
